# CPC002 HA1E 24H-sq 22536-10.0

Organism: Homo sapiens
Source: Enrichr library LINCS L1000 Chem Pert
Set type: genes differentially expressed after treatment with a drug or compound
Resource: https://clue.io/

Up-regulated or higher (98):
ACD ACSF2 ACTL7A ARMC6 ARSD ATP1B1 ATP2C1 BNIP3 BTF3P11 CD163 CDK18 CEP76 CLDND1 CLEC10A CNOT1 CNPPD1 COL4A3 CPD CPOX CTNNAL1 CYP2E1 DNMT1 DYNC1LI2 DYNC2LI1 EDA2R
ERG28 FBLN2 FSD1 GMNN GRK6 HEXB HUNK HUS1 IDUA IGHM IGHMBP2 IKZF1 IMPG1 IPO7 IPO9 ITGB1BP1 KATNA1 KCNJ12 KLHL9 KRT31 LDLRAP1 LIMCH1 LMO4 LMX1B LOC100508797
MAP7 MTA2 MYCBP NCK2 NEMP1 NOP14-AS1 NPEPL1 NRXN2 PAN2 PATJ PCBD1 PCNA PDE4DIP PLXNA1 POU3F2 PPP3R1 PRX PSG3 PSMB5 PSMD10 RBKS REEP4 RNF167 RPA1 RPAIN
RPL18 RREB1 SERPINB13 SFRP1 SIGLEC8 SNX11 SOX11 SPICE1 SPINK2 SRC TAFAZZIN TAPBPL TCEAL4 TJAP1 TM9SF1 TRAM2 UBR7 WASHC3 WNT7A WSB1 WSB2 YME1L1 YRDC

Down-regulated or lower (53):
- CIB2 (calcium and integrin binding family member 2)
- NTRK2 (neurotrophic receptor tyrosine kinase 2)
- CPS1-IT1 (CPS1 intronic transcript 1)
- DCAF6 (DDB1 and CUL4 associated factor 6)
- DNAJC4 (DnaJ heat shock protein family (Hsp40) member C4)
- DHRS2 (dehydrogenase/reductase 2)
- CLDN7 (claudin 7)
- APRT (adenine phosphoribosyltransferase)
- BMP7 (bone morphogenetic protein 7)
- TOP2A (DNA topoisomerase II alpha)
- FGFR2 (fibroblast growth factor receptor 2)
- BTC (betacellulin)
- NXT1 (nuclear transport factor 2 like export factor 1)
- BPESC1 (blepharophimosis, epicanthus inversus and ptosis candidate 1)
- CD8A (CD8 subunit alpha)
- ACSBG1 (acyl-CoA synthetase bubblegum family member 1)
- EHD1 (EH domain containing 1)
- CRB1 (crumbs cell polarity complex component 1)
- HSD17B12 (hydroxysteroid 17-beta dehydrogenase 12)
- HHEX (hematopoietically expressed homeobox)
- FGFR4 (fibroblast growth factor receptor 4)
- DEPDC5 (DEP domain containing 5, GATOR1 subcomplex subunit)
- EPHA7 (EPH receptor A7)
- TNFRSF21 (TNF receptor superfamily member 21)
- FAM163A (family with sequence similarity 163 member A)
- CRADD (CARD and death domain containing adaptor protein)
- ZNF287 (zinc finger protein 287)
- HCG4 (HLA complex group 4)
- MELK (maternal embryonic leucine zipper kinase)
- ARHGAP35 (Rho GTPase activating protein 35)
- ASAP3 (ArfGAP with SH3 domain, ankyrin repeat and PH domain 3)
- ATP7A (ATPase copper transporting alpha)
- ADRB2 (adrenoceptor beta 2)
- CCNF (cyclin F)
- ARHGAP25 (Rho GTPase activating protein 25)
- EDA (ectodysplasin A)
- ZBTB35 (zinc finger and BTB domain containing 35)
- ILK (integrin linked kinase)
- BCLAF1 (BCL2 associated transcription factor 1)
- AP1M2 (adaptor related protein complex 1 subunit mu 2)
- EIF1AX (eukaryotic translation initiation factor 1A X-linked)
- FGA (fibrinogen alpha chain)
- CYSLTR2 (cysteinyl leukotriene receptor 2)
- TMEM144 (transmembrane protein 144)
- AKR1C1 (aldo-keto reductase family 1 member C1)
- ADCY2 (adenylate cyclase 2)
- APOA1 (apolipoprotein A1)
- CNPPD1 (cyclin Pas1/PHO80 domain containing 1)
- ALPL (alkaline phosphatase, biomineralization associated)
- ATP2C1 (ATPase secretory pathway Ca2+ transporting 1)
- ATXN7L1 (ataxin 7 like 1)
- DLEC1 (DLEC1 cilia and flagella associated protein)
- CAPRIN2 (caprin family member 2)
